Organism: Homo sapiens
Source: Enrichr library LINCS L1000 Chem Pert Consensus Sigs
Set type: genes differentially expressed after treatment with a drug or compound
Resource: https://maayanlab.cloud/sigcom-lincs/#/Download

Up-regulated or higher (248):
ADCY1, ISLR, TMED5, STMN2, MPPED2, PLCB1, TIMM9, DOCK4, CDH6, TXNDC9, AHNAK2, PKIA, NDRG1, FGB, EGR2, PTGIS, DNM3, NRCAM, ELOVL2, KRT20, ISG15, TIMP2, MX1, INHBA, HOXB7,
KRT19, ALCAM, SERPINF1, HOXC6, WASF1, PIK3C2B, MFAP2, SPON2, NRIP1, ISG20, BNIP3L, BEX4, CDH1, UGT2B28, DCPH1, PXDN, PCP4, MTMR9, CHI3L1, GULP1, SC5D, MTMR11, IGFBP2, MICU2, PRKAR2B,
KRT18, SLC30A1, NR2F6, CD69, MUC16, CCNG2, STAT3, ATP1A2, GJA1, SDC1, TMSB15A, CLDN3, HOXB2, C1QTNF3, SYBU, MFAP4, CCNB1, ZFPM2, PFKFB3, TMEM176B, LPL, ACKR3, GALNT3, LGALS3BP, NUP85,
COL14A1, ZNF107, GSPT2, SAMSN1, KLK10, ZNF274, TNFAIP8, BNIP3, PEX11A, ETNK1, ADAMTS1, MRPL15, MAPK9, BMP7, SQLE, APOC1, S100A4, RGS5, SLC38A1, KRT8, FST, HILPDA, MTUS1, IGFBP3, AOC1,
ADGRG6, CILP, SCNN1A, MEOX2, IFI27, GAL, FAR2, MARCKSL1, CHAC1, RAB29, NES, LBP, IFIT1, PLA2G2A, PAPSS2, CDH5, THBS2, HOXB6, SORL1, NLGN4X, SPEN, HOPX, NCAPD3, CRABP1, SRGN,
BST2, ST6GALNAC5, RARRES2, CEACAM5, TENT4A, INSIG1, FXYD3, STK10, PIM1, TSC22D3, COMP, VAMP8, SRPX2, CALB1, FGFBP1, NOTCH1, OPN3, EGLN3, SNRK, LAP3, BMP4, LYPLA1, RAB15, PKP2, LACTB2,
NAT1, VEGFA, JPT1, CD53, CLIC5, INPP5A, IDH2, CHMP2B, ALDH1A3, ZNF217, LY6E, LYZ, ACAT2, SCRG1, INAVA, CFI, CD200, PDLIM3, LCN2, TFPI2, CTSK, TSPAN12, AMPH, RSAD2, SPP1,
WT1, SFRP4, SPARCL1, HOMER1, DIO1, GOLGA8A, REEP1, A2M, FA2H, AKAP12, ZFP36L2, FASN, F2R, C2CD5, TICAM1, EFR3A, IL32, DENND1B, RAPGEF5, UPP1, NPAS2, LPIN1, GPR137B, SPRY4, AEBP1,
ARHGDIB, PDGFRA, EEF1A2, NEFM, ADGRL2, ERBB3, GLRX, PHLDA2, CFH, FXYD5, MFAP5, DUSP5, IGF1, TM4SF4, ERO1A, ACAD8, TFRC, FILIP1L, IL1RAP, ALDOC, F12, ELF3, CTSD, EGFR, KLK6,
PDGFRL, FEZ1, ASS1, IL1R1, STK17A, TYROBP, IRF7, RUFY3, LAMP5, SPON1, PTGS2, GCHFR, GATM, PPP1R13B, BGN, AVL9, ANKRD10, DUSP11, FAM162A, HTR3A, CELF2, CBS, CYP3A5

Down-regulated or lower (247):
ABL1, ACBD3, AHSA1, AKR1B1, AKR1B10, AKR1C1, AKR1C2, AKR1C3, ALDH18A1, ALDH6A1, ALG3, AMPD2, APOBEC3G, ARF4, ARG1, ATXN10, BAG2, BAG6, BAZ1B, BPHL, BPI, BST1, BUD23, CAPN3, CAPNS1,
CASC3, CCP110, CD19, CD59, CD70, CDK5RAP3, CDKN1A, CEBPB, CES1, CES2, CFAP298, CHST15, CIT, CLC, CLCN3, CLDN10, CNN3, COCH, COG7, COL9A2, COMT, COPS7A, CPB1, CPM, CREB3L1,
CRELD2, CRISP3, CSGALNACT1, CX3CR1, CXADR, CYB5R3, CYBB, DCBLD2, DDX10, DDX42, DEFA4, DEFB1, DESI1, DGKD, DKK1, DLK1, DLX2, DLX5, DNAJB1, DNAJC2, DRC9, DVL3, EDIL3, EHBP1, EIF2S3,
EIF3D, EIF3G, EIF3L, ELF5, EPB41L2, EPHX1, EREG, ETFB, FCN1, FGFR3, FKBP11, FLNA, FOSB, FPR1, FTO, FXR1, GABRP, GASK1B, GCLM, GGA1, GIMAP5, GLG1, GNA11, GNAI1, GNG11,
GPC3, GSAP, GSTA1, GZMH, HACD1, HDLBP, HERPUD1, HLA-A, HLA-B, HPSE, HSD17B10, HSP90AA1, HSP90AB1, HSPA1A, HSPA8, HSPB1, HSPD1, HSPH1, IARS2, ID1, IDE, IFT122, IL11, IMPDH2, IVNS1ABP,
KCNJ15, KCNN4, KDELR3, KLF2, KRT17, KRT5, LANCL1, LGALS2, LSG1, LTF, LYST, MAGEA3, MAGEA6, MAGEB2, MAP1B, MARK4, MEA1, METTL5, MGAM, MMP1, MNDA, MRPL40, MUC5AC, MXRA7, MYH9,
MYLK, NIPSNAP1, NMT1, NPIPA1, NPTX2, NQO1, NUDC, NUDT3, OGFRL1, P2RY13, PADI2, PAK1, PALMD, PAN2, PAPSS1, PARL, PAX5, PDGFC, PEG3, PER2, PFKL, PGAP3, PLBD1, PLXNB2, PMM1,
POFUT2, POLDIP3, POLR2F, POPDC3, PPP2CB, PRAME, PRSS21, PRTN3, PSMD2, PTP4A1, PTPRK, PTPRN2, QDPR, RAB13, RAB5C, RANBP1, RBKS, RELB, RFC2, RNF167, ROBO1, RPS4Y1, RPS5, RUVBL2, RXYLT1,
SEC13, SERBP1, SERPINH1, SERPINI1, SF3A1, SF3B2, SH3BP4, SIK1, SLC16A6, SLC22A4, SLC26A2, SLC27A2, SLC39A14, SLC6A14, SMARCA1, SMARCA2, SNAP25, SON, SORBS2, SRC, ST13, STARD3, STATH, STC1, STEAP3,
SVIL, TARBP1, TBC1D5, TCL1A, TENT5A, TERF2, TGFBI, TGFBR2, TGFBR3, TKTL1, TLR4, TMC5, TRIP6, TTC3, TUBA4A, TUBB2A, TXNIP, UBE2G2, XRCC6, ZCCHC14, ZDHHC11, ZNF395

Gene list: Dexniguldipine
